XRK3F2_NCI-H2347
Homo sapiens, Harmonizome dataset Tahoe Therapeutics Tahoe 100M Perturbation Atlas

XRK3F2 perturbation in NCI-H2347 cell line (Tahoe Therapeutics)

Set type: drug perturbation
Association: gene-drug perturbation associations by differential expression of gene following drug perturbation
Measurement: gene expression by RNA-seq

Increased expression (100):
GAPDH PABPC1 ALCAM LIMCH1 SAMD4A LPP TRIO SQSTM1 NDRG1 FBXO32 NAV2 SOX4 FTL PARP14 EXT1 SAMD12 LDHA RUNX1 ZBTB20 FHIT UBC NR3C1 IFI27 RAD51B EDIL3
MYOF EFNA5 APLP2 RNF213 DDX60 MGST1 TXNIP PLOD2 DSPP MACC1 STEAP4 GPRC5A RPLP0 LRBA FN1 KRT7 ARHGEF3 ARHGAP20 MYO6 KLHL24 RPL19 PCBP2 LOC102724023 ARRDC3 RHOBTB3
ATXN1 CD47 TBC1D5 RPS23 PGBD5 IFITM3 RPL32 ENO1 FER PLSCR1 DDX60L RPL9 EIF1 RPL7 NSMCE2 AKAP9 IFIT2 NEDD4L PATJ IFITM1 NEBL SMYD3 IFIT3 ERBIN EXOC4
RPS13 PHF3 ZSWIM6 TMBIM6 PDLIM5 CCSER1 VPS13B ELF3 FOXP1 ZNF148 PRELID2 HERC5 ETV6 ARHGAP42 ANKRD28 ARB2A IMMP2L TXNRD1 TTC3 CLIP4 BPTF EEF2 FHIP1A MAL2 SVIL

Decreased expression (100):
- PTMA (prothymosin alpha)
- HSPA5 (heat shock protein family A (Hsp70) member 5)
- ASPH (aspartate beta-hydroxylase)
- GRB10 (growth factor receptor bound protein 10)
- LAMC2 (laminin subunit gamma 2)
- MBOAT2 (membrane bound glycerophospholipid O-acyltransferase 2)
- TPT1 (tumor protein, translationally-controlled 1)
- YWHAZ (tyrosine 3-monooxygenase/tryptophan 5-monooxygenase activation protein zeta)
- TOP1 (DNA topoisomerase I)
- CCND1 (cyclin D1)
- TMSB10 (thymosin beta 10)
- CALM2 (calmodulin 2)
- RPL34 (ribosomal protein L34)
- CAVIN1 (caveolae associated protein 1)
- TPM4 (tropomyosin 4)
- HSP90B1 (heat shock protein 90 beta family member 1)
- ELL2 (elongation factor for RNA polymerase II 2)
- RABGEF1 (RAB guanine nucleotide exchange factor 1)
- DUSP6 (dual specificity phosphatase 6)
- RCOR1 (REST corepressor 1)
- SH3KBP1 (SH3 domain containing kinase binding protein 1)
- RPLP1 (ribosomal protein lateral stalk subunit P1)
- DCBLD2 (discoidin, CUB and LCCL domain containing 2)
- RAD21 (RAD21 cohesin complex component)
- PLEC (plectin)
- BASP1 (brain abundant membrane attached signal protein 1)
- HIF1A (hypoxia inducible factor 1 subunit alpha)
- ABTB2 (ankyrin repeat and BTB domain containing 2)
- ARID4B (AT-rich interaction domain 4B)
- KDM3A (lysine demethylase 3A)
- RPS24 (ribosomal protein S24)
- IQGAP1 (IQ motif containing GTPase activating protein 1)
- SLMAP (sarcolemma associated protein)
- GNB1 (G protein subunit beta 1)
- STRN3 (striatin 3)
- CALR (calreticulin)
- BLZF1 (basic leucine zipper nuclear factor 1)
- TMSB4X (thymosin beta 4 X-linked)
- TM4SF1 (transmembrane 4 L six family member 1)
- SPAG9 (sperm associated antigen 9)
- RAB1A (RAB1A, member RAS oncogene family)
- TSC22D2 (TSC22 domain family member 2)
- MACF1 (microtubule actin crosslinking factor 1)
- STAU1 (staufen double-stranded RNA binding protein 1)
- KDM5B (lysine demethylase 5B)
- CRABP2 (cellular retinoic acid binding protein 2)
- MARCHF6 (membrane associated ring-CH-type finger 6)
- PTPN12 (protein tyrosine phosphatase non-receptor type 12)
- SEMA4B (semaphorin 4B)
- OSBPL3 (oxysterol binding protein like 3)
- HMGA2 (high mobility group AT-hook 2)
- SMURF2 (SMAD specific E3 ubiquitin protein ligase 2)
- ANXA2 (annexin A2)
- ITGA3 (integrin subunit alpha 3)
- ZFAND3 (zinc finger AN1-type containing 3)
- EIF3A (eukaryotic translation initiation factor 3 subunit A)
- UBA6 (ubiquitin like modifier activating enzyme 6)
- KPNB1 (karyopherin subunit beta 1)
- BAIAP2L1 (BAR/IMD domain containing adaptor protein 2 like 1)
- FBXO11 (F-box protein 11)
- HMGB1 (high mobility group box 1)
- BZW1 (basic leucine zipper and W2 domains 1)
- HPCAL1 (hippocalcin like 1)
- NDFIP1 (Nedd4 family interacting protein 1)
- FAM162A (family with sequence similarity 162 member A)
- RRBP1 (ribosome binding protein 1)
- MCL1 (MCL1 apoptosis regulator, BCL2 family member)
- UBE2K (ubiquitin conjugating enzyme E2 K)
- SPRED2 (sprouty related EVH1 domain containing 2)
- RLF (RLF zinc finger)
- PTK2 (protein tyrosine kinase 2)
- KRT18 (keratin 18)
- TRA2A (transformer 2 alpha homolog)
- HNRNPA2B1 (heterogeneous nuclear ribonucleoprotein A2/B1)
- USP3 (ubiquitin specific peptidase 3)
- MSI2 (musashi RNA binding protein 2)
- SEC24D (SEC24 homolog D, COPII component)
- HMGA1 (high mobility group AT-hook 1)
- FAM107B (family with sequence similarity 107 member B)
- CNOT2 (CCR4-NOT transcription complex subunit 2)
- RBPJ (recombination signal binding protein for immunoglobulin kappa J region)
- DYRK1A (dual specificity tyrosine phosphorylation regulated kinase 1A)
- G0S2 (G0/G1 switch 2)
- GFPT1 (glutamine--fructose-6-phosphate transaminase 1)
- FUT8 (fucosyltransferase 8)
- RASA2 (RAS p21 protein activator 2)
- ARL6IP1 (ARL6 interacting reticulophagy regulator 1)
- SEMA3B (semaphorin 3B)
- HILPDA (hypoxia inducible lipid droplet associated)
- ERO1A (endoplasmic reticulum oxidoreductase 1 alpha)
- ABL2 (ABL proto-oncogene 2, non-receptor tyrosine kinase)
- IER3 (immediate early response 3)
- STK17A (serine/threonine kinase 17a)
- PPP1R13B (protein phosphatase 1 regulatory subunit 13B)
- S100A10 (S100 calcium binding protein A10)
- DHX15 (DEAH-box helicase 15)
- MAP2K1 (mitogen-activated protein kinase kinase 1)
- FOSL1 (FOS like 1, AP-1 transcription factor subunit)
- BTBD7 (BTB domain containing 7)
- AKAP12 (A-kinase anchoring protein 12)
